Organism: Homo sapiens
Source: Harmonizome dataset Tahoe Therapeutics Tahoe 100M Perturbation Atlas
Set type: drug perturbation
Association: gene-drug perturbation associations by differential expression of gene following drug perturbation
Measurement: gene expression by RNA-seq

Increased expression (100):
- ERO1A (endoplasmic reticulum oxidoreductase 1 alpha)
- ADAM10 (ADAM metallopeptidase domain 10)
- GOLGA4 (golgin A4)
- DSCAM (DS cell adhesion molecule)
- ZNF292 (zinc finger protein 292)
- ITGB1 (integrin subunit beta 1)
- CAMTA1 (calmodulin binding transcription activator 1)
- KDM3A (lysine demethylase 3A)
- RBPJ (recombination signal binding protein for immunoglobulin kappa J region)
- HSP90B1 (heat shock protein 90 beta family member 1)
- EEF1A1 (eukaryotic translation elongation factor 1 alpha 1)
- NAMPT (nicotinamide phosphoribosyltransferase)
- FLNB (filamin B)
- HSP90AB1 (heat shock protein 90 alpha family class B member 1)
- NUP58 (nucleoporin 58)
- ECT2 (epithelial cell transforming 2)
- NBAS (NBAS subunit of NRZ tethering complex)
- TXNIP (thioredoxin interacting protein)
- GNPDA1 (glucosamine-6-phosphate deaminase 1)
- EIF4A2 (eukaryotic translation initiation factor 4A2)
- KMT2E (lysine methyltransferase 2E (inactive))
- GSK3B (glycogen synthase kinase 3 beta)
- CNOT6L (CCR4-NOT transcription complex subunit 6 like)
- UBR5 (ubiquitin protein ligase E3 component n-recognin 5)
- ELOVL5 (ELOVL fatty acid elongase 5)
- NCKAP1 (NCK associated protein 1)
- XPO1 (exportin 1)
- HNRNPU (heterogeneous nuclear ribonucleoprotein U)
- YEATS2 (YEATS domain containing 2)
- CRIM1 (cysteine rich transmembrane BMP regulator 1)
- TGFBR3 (transforming growth factor beta receptor 3)
- OGA (O-GlcNAcase)
- ADAM9 (ADAM metallopeptidase domain 9)
- HIVEP2 (HIVEP zinc finger 2)
- KDM6A (lysine demethylase 6A)
- RNF145 (ring finger protein 145)
- PTBP2 (polypyrimidine tract binding protein 2)
- BNIP3L (BCL2 interacting protein 3 like)
- PGK1 (phosphoglycerate kinase 1)
- RBM39 (RNA binding motif protein 39)
- CCNL1 (cyclin L1)
- TFG (trafficking from ER to golgi regulator)
- CDC73 (cell division cycle 73)
- PPP2R2A (protein phosphatase 2 regulatory subunit Balpha)
- KMT2C (lysine methyltransferase 2C)
- ANKRD36 (ankyrin repeat domain 36)
- RTN4 (reticulon 4)
- EEF2 (eukaryotic translation elongation factor 2)
- SPTAN1 (spectrin alpha, non-erythrocytic 1)
- CD47 (CD47 molecule)
- PICALM (phosphatidylinositol binding clathrin assembly protein)
- COG5 (component of oligomeric golgi complex 5)
- ZFAND3 (zinc finger AN1-type containing 3)
- SMNDC1 (survival motor neuron domain containing 1)
- PTK2 (protein tyrosine kinase 2)
- EZR (ezrin)
- FNDC3B (fibronectin type III domain containing 3B)
- MON2 (MON2 regulator of endosome-to-Golgi trafficking)
- UBA6 (ubiquitin like modifier activating enzyme 6)
- PRELID2 (PRELI domain containing 2)
- TOP2B (DNA topoisomerase II beta)
- SCD (stearoyl-CoA desaturase)
- COPA (coat protein complex I subunit alpha)
- SYNCRIP (synaptotagmin binding cytoplasmic RNA interacting protein)
- SEC23A (SEC23 homolog A, COPII component)
- GARS1 (glycyl-tRNA synthetase 1)
- WAC (WW domain containing adaptor with coiled-coil)
- LUC7L2 (LUC7 like 2, pre-mRNA splicing factor)
- YTHDC1 (YTH N6-methyladenosine RNA binding protein C1)
- RPL3 (ribosomal protein L3)
- TMF1 (TATA element modulatory factor 1)
- SET (SET nuclear proto-oncogene)
- PPP1R15A (protein phosphatase 1 regulatory subunit 15A)
- BRWD1 (bromodomain and WD repeat domain containing 1)
- NCOR1 (nuclear receptor corepressor 1)
- MAP3K2 (mitogen-activated protein kinase kinase kinase 2)
- SPAG9 (sperm associated antigen 9)
- USP24 (ubiquitin specific peptidase 24)
- ZFC3H1 (zinc finger C3H1-type containing)
- DNAJC5 (DnaJ heat shock protein family (Hsp40) member C5)
- QKI (QKI, KH domain containing RNA binding)
- DYRK1A (dual specificity tyrosine phosphorylation regulated kinase 1A)
- CASC3 (CASC3 exon junction complex subunit)
- FAT1 (FAT atypical cadherin 1)
- DHX15 (DEAH-box helicase 15)
- ELP2 (elongator acetyltransferase complex subunit 2)
- SQSTM1 (sequestosome 1)
- PRPF38B (pre-mRNA processing factor 38B)
- SMG1 (SMG1 nonsense mediated mRNA decay associated PI3K related kinase)
- HELZ (helicase with zinc finger)
- EIF4B (eukaryotic translation initiation factor 4B)
- SERINC1 (serine incorporator 1)
- TMEM39A (transmembrane protein 39A)
- GBE1 (1,4-alpha-glucan branching enzyme 1)
- ANK2 (ankyrin 2)
- SBF2 (SET binding factor 2)
- ZMYM2 (zinc finger MYM-type containing 2)
- ANKRD12 (ankyrin repeat domain 12)
- COG6 (component of oligomeric golgi complex 6)
- ZNF608 (zinc finger protein 608)

Decreased expression (100):
GAPDH, PTMA, B3GALT1, RBMS3, RPS6, FOXP1, CPED1, ACTG1, PKM, BMP10, RPL35A, RPLP1, RPS8, HSPB1, GLI3, S100A4, CCND1, PDE4B, PFN1, RPL34, RPL31, CITED2, ZMYND8, PDE4D, DLG1,
RPS19, RPS13, ARL4C, POTEF, RPLP2, INPP4B, TMSB10, TNFRSF11B, RPL7A, DUSP6, RPL19, CYB5B, LOC102724023, DIAPH3, S100A9, NPAS2, RPS23, CUX1, CAMKMT, RPL28, RPS14, NBEA, PDE7B, RPL23, RPL36,
NFE2L2, PRUNE2, LOC112694756, ENOX1, RPS21, RPS25, RPL12, RPL26, RPS24, RPS16, DPYD, RPS27A, SMC4, TUBB4B, RPL9, RPS3, RPS29, RPL37A, RACK1, S100A10, GNAS, RPL32, RPLP0, NAV2, MT2A,
EGFR, GSE1, YWHAB, S100A6, FTL, CRPPA, HMGB1, SDK1, EMP3, GNB1, SLC1A3, BPTF, MKI67, IFITM3, RPL36A, ASTN2, VCL, PRDX2, RPL8, RPS5, SLC25A6, ZNF438, PKP4, IFI6, ROCK2

Gene list: Ligustrazine_SNU-1
Ligustrazine perturbation in SNU-1 cell line (Tahoe Therapeutics)
